Gene set: Ppargc1a Deficiency mouse GSE52550 sample 338
Species: Mus musculus
Database: Enrichr library Gene Perturbations from GEO
Study: GSE52550
Set type: genes differentially expressed after knockdown, knockout, mutation or overexpression of the named gene
Resource: http://www.ncbi.nlm.nih.gov/geo/

Up-regulated or higher (354):
1110046J04Rik, 1110059G02Rik, 1700012D01Rik, 2310001H17Rik, 2310030G06Rik, 2410006H16Rik, 3110035C09Rik, 3110045C21Rik, 5730419F03Rik, 5830411K21RIK, A130040M12Rik, A930003A15Rik, AA386476, Acaa1b, Acot1, Acot10, Acot9, Acp5, Acsl3, Acsm3, Acvr1c, Adat2, Adgre1, Adig, Adipoq,
Agmo, Agpat2, Agrp, Ahnak, Aif1, Akr1b8, Akr1c13, Aldh1a7, Angptl4, Ankrd1, Ankrd2, Aoc3, Apobr, Apoc1, Apoc3, Apoe, Apol11b, Arhgap26, Armcx1, Armh4, Arxes1, Arxes2, Asns, Atf3, Atp1b4,
B3galt2, Basp1, BB144871, Bbs10, Bbs2, Bdnf, Bex1, Bhlhb9, Btbd8, C1qa, C1qb, C1qc, C1qtnf3, C2, Ca3, Ca5b, Cacnb4, Capg, Casr, Ccdc62, Ccdc85a, Ccl6, Ccl8, Ccl9, Ccn1,
Cd14, Cd163, Cd1d1, Cd48, Cd52, Cd53, Cd55, Cd68, Cdo1, Cebpa, Ces1d, Ces1f, Cfap36, Cfap96, Cfd, Cfp, Chac1, Chchd6, Chdh, Chst1, Cidec, Cks1b, Cks2, Clec10a, Clec1b,
Clec4a3, Clec7a, Col5a2, Coro1a, Cotl1, Cp, Cpap, Cpne2, Csrp2, Csrp3, Ctla2a, Ctla2b, Ctsl, Ctss, Ctxn3, Cxcl13, Cyb5a, Cyp2e1, Cyp39a1, Cyp4f39, D230019N24Rik, D5Ertd121e, D630024D03Rik, D930017J03Rik, Ddc,
Dhtkd1, Dkk2, Dmxl2, Dram1, Dse, Dusp4, E430010N07Rik, Ear12, Edem1, Eif2s3y, Elmo3, Evi2a, F13a1, Fabp5, Fah, Fasn, Fcgr3, Fgl2, Fos, Fst, Gamt, Gas5, Gm10482, Gm15234, Gm17690,
Gm19451, GM19773, GM3601, Gm3893, Gm5859, Gm7967, Gm8096, Gpat3, Gpx3, Gpx7, Gsta1, H2-Ab1, H2-Eb1, H2-Q10, H2ac18, H2ac19, H2ac23, H3c15, H3c4, Hebp1, Hectd2os, Heph, Hnmt, Hp, Hpgd,
Hsd11b1, Hsd17b12, Hspa1l, Htra1, Ier3, Ifi27l2a, Ifit3, Ift70a1, Igha, Igkv6-23, Il12a, Insig1, Iqgap2, Isg15, Itih5, Jchain, Kazald1, Kcnab1, Kcnu1, Kctd12, Kif20a, Klhl13, Lcn2, Lgi1, Lilrb4a,
Lix1l, LOC100504348, LOC100505067, LOC100505208, LOC102631981, Lox, Lpxn, Lsm10, Ltc4s, Ly86, Lyz1, Lyz2, Maged1, Map10, Map3k8, Mcm6, Mcm8, Mctp1, Mcub, Med9os, Mettl5os, Mgst2, Misp3, Mmd, Mmp12,
Mpeg1, Mrc1, Ms4a6b, Mtif2, Mup7, Mustn1, Myf5, Myh3, Myh7, Ncapg2, Nckap5, Ndrg4, Nek5, Nfkbil1, Nipsnap3b, Nkain2, Nlrc5, Nnmt, Nupr1, Ofd1, Orm1, Otud1, Pacrg, Pamr1, Panx1,
Pck1, Pde3b, Pf4, Pgap2, Pla2g5, Plac8, Plgrkt, Rbp4, Postn, Pou4f1, Pparg, Ppbp, Ppm1m, Ppp1r1a, Ppp1r3d, Prg4, Primpol, Prkar2b, Prkd1, Prss55, Psat1, Psg28, Ptprc, Pygl, Rab20,
Rasd1, Retn, Rgs2, Rhoc, Rhpn2, Rpgr, Rpl17, Rpl3, Rps4l, S100a4, S100a8, Scd1, Scn2a, Sec16b, Selenbp1, Septin10, Serpina3c, Serpina3n, Serpine1, Sesn1, Sesn3, Sfxn1, Sgo2a, Spp1, Slc16a7,
Slc25a1, Slc36a2, Slc43a1, Slc7a2, Slf1, Smarca1, Snhg12, Sowahc, Spg21, Srpx2, Stbd1, Stk26, Sucnr1, Sult2a8, Sytl2, Taf1b, Tceal3, Tceal7, Tceal8, Tecrl, Tent5a, Tinag, Tmem140, Tmem175, Tmem205,
Tmem232, Tmem45b, Tmem62, Tmem71, Tmem9, Tnfrsf12a, Tnfrsf23, Tnni1, Trarg1, Trf, Tspo, Tyrobp, Uggt2, Ugt1a10, Vit, Vnn1, Vrk2, Wfdc17, Xlr3b, Zfp566, Zfp58, Zfp593os, Zfp781b, Zfp932, Zfp994,
Zfyve1, Zic1, Zscan18, Zwint

Down-regulated or lower (246):
Clybl, Igfbp5, Mcrip2, Mt4, Ndufb6, Atp5mj, Acat1, Gadd45g, Ndufa10, Msrb2, Pkdcc, Akap1, Pitpnc1, Shroom4, Slc24a2, Zar1, Pdk2, Atp5mk, Gnb5, Slc25a12, Lmx1a, Rcan2, Tomm40l, Uqcr10, Lce1c,
Me3, Esrra, Cox6a2, Ndufs8, Bdh1, Ndufa9, Kcnn2, Grm1, 1810009J06Rik, Mtcl1, Ldhb, Ndufb5, Grifin, Pdha1, Aspa, 2310065F04Rik, Myrf, Col17a1, Cox15, Ndufs1, Fmc1, Mtfp1, Mtres1, Ly6d, Tnfaip2,
Coq9, Scn4b, Krt5, Krt81, Ndufv1, Endog, Rasl10b, Ptpmt1, Plekhh1, BC023969, Cds1, Lynx1, Slc22a29, Mrm1, C230098O21Rik, Paqr9, Cdc42ep2, Tstd3, Ppp1r3c, Fmod, Hsbp1l1, Ppif, Atg10, 1700012I11Rik, Slc30a2,
Foxn4, Rap1gap, Aco2, Dsp, Dhcr7, Pxt1, Atp5f1c, Lrrc38, Krt25, Mdh1, Cox7a2, Alas1, Mims1, Plbd1, Wfdc2, Rgs5, Atp5f1a, Prdx5, BC048679, 4930597L12Rik, Tnf, Nrep, Ppara, Fuom, Sdhc,
Pgap4, Qrsl1, Tle5, Ndufaf6, Rarb, Stk10, Cfap95, S100a1, Ces2c, Dlat, Sdhb, Ca2, Frzb, Krt35, Caly, Gm10632, 6430571L13Rik, Krt33a, Idh3a, Dmac2, Cox10, S100a3, Krt14, Coq7, Dvl3,
Oplah, Phyh, Oip5os1, Ndufb10, Tmem25, Suclg1, Ghrh, Rilp, Acot13, Atp5mc1, Atp5f1d, GM19491, Slc10a6, Dhrs11, Wfdc15a, Fads6, Glrx, Aldh5a1, Gsdmc4, Amd1, Ndufa8, Slc36a1os, Rasl2-9, Apol6, Ddit4l,
Ndufc1, Clnkos, Il24, Uqcrfs1, Zfp827, Noct, Sdhd, Tmem151a, Trp53inp2, Dnajc27, Pdhb, Cxcl10, Dnase1, Cpt1b, Kif26b, Nipsnap2, Krtap8-1, Acadvl, Vegfb, Adam7, Smox, Klk1b26, Ogdh, Ak1, Hmga2-ps1,
Hal, Afg1l, Crybb1, Gdf5, Cs, Got2, Pde4a, Kcnk12, Apoo, Cyc1, Perp, Dapk2, Acaa2, Lrfn4, Lgals7, Hapln4, Ephx2, Mdh2, LOC100503611, Ckmt2, Uqcrc2, Fh1, Fdx1, Fndc5, Atpaf1,
Atp5mc3, Slc25a11, Cox7a1, Brd10, Uqcrc1, Pnpt1, Zfp36, Chad, Atp5po, Smtn, Hadha, Cd200, Krt85, Krt24, Abhd11, Fam167b, Otog, Cnih3, Sod2, Aqp1, Ndufab1, Slc41a1, Iqsec2, Pyurf, Spata6l,
Polr2m, Atp5f1b, Idh3g, Gfm1, 4930442P19Rik, Mymx, Chchd10, Mterf2, Oxct1, Kcng4, Mrpl12, Got1, Nmrk2, Zfp691, Plekhb2, Cluh, Slc15a5, Mafb, Inppl1, Mfn1, Sirt3
